GAPDHS
Homo sapiens, Harmonizome dataset LINCS L1000 CMAP CRISPR Knockout Consensus Signatures

glyceraldehyde-3-phosphate dehydrogenase, spermatogenic. This gene encodes a protein belonging to the glyceraldehyde-3-phosphate dehydrogenase family of enzymes that play an important role in carbohydrate metabolism. Like its somatic cell counterpart, this sperm-specific enzyme functions in a nicotinamide adenine dinucleotide-dependent manner to remove hydrogen and add phosphate to glyceraldehyde 3-phosphate to form 1,3-diphosphoglycerate. During spermiogenesis, this enzyme may play an important role in regulating the switch between different energy-producing pathways, and it is required for sperm motility and male fertility. [provided by RefSeq, Jul 2008] (NCBI Entrez Gene Database, 26330)

Link: https://ncbi.nlm.nih.gov/gene/26330
Set type: gene perturbation
Association: gene-gene associations by differential expression of gene A following perturbation of gene B
Measurement: gene expression by L1000 assay

Increased expression (250):
IFIT1, ISG15, AREG, PLS3, IFI27, ATF3, JMJD6, GPRC5A, CTNND1, CXCL10, GBP1, IFIT3, SGK1, SYNGR3, COL10A1, IFI44L, SFRP4, CXCL8, EVI2A, ACKR3, SNAI2, GAS1, PEG10, F2RL1, TPM4,
LRRC15, MFAP5, RSAD2, TIMM22, HSPA6, THBS2, IFI44, CCNA2, S100A9, ISG20, IFI6, PERP, HSP90AA1, GBP2, COL5A2, CD55, SAMD9, H1-2, RGCC, PMAIP1, DSP, IFRD2, BIK, JPT1, XAF1,
ADM, DNAJA1, HSPE1, PHLDA2, SAT1, ANXA1, CDKN1A, TRIM22, S100A7, CASP7, CXCL9, H2AC6, CLEC2B, IRF7, MX1, GCH1, KLF6, ZBED2, IFI16, RGS16, PTGER4, CHST15, PEG3, S100A10, PLAAT4,
PFKFB3, CTSZ, CALD1, KLK10, SERPINB1, PDGFRL, MMP11, SLC31A2, CLTB, HMOX1, KRT19, CXCL11, PRSS23, COL5A1, MYOF, GADD45A, TM4SF1, MVP, EFNA1, RAB9A, CXCR4, FTH1, COL11A1, ASPN, DDX21,
COMP, HSPA1A, LY96, ASPH, IRF1, GSTM3, PIEZO2, IFIT2, DEFB1, MRPL18, CX3CR1, PDGFD, MIR22HG, ANXA3, RIN2, KRT18, MYO1B, AHR, BTG3, CEL, IFNGR1, ATP6V1C1, GPR137B, CD14, PXDN,
IL6ST, ELL2, PTS, SCPEP1, PLOD2, THBS1, SLC20A1, LGALS4, IL15RA, MAP7, BEX4, CHMP5, TCP1, PLAAT3, GREM1, IL1RN, PANX1, GPX1, PLK2, OAS1, NT5E, SERPINA5, MXRA5, PCK1, SLC2A3,
FHL2, TMPRSS4, TNFSF4, UPP1, DCN, FOLR1, SLC1A3, TAP1, OSBPL3, STAT1, CHORDC1, REEP5, TUFT1, MCL1, EMP1, ST3GAL1, FN1, SLC35F2, EFHD1, GLT8D2, PPA1, INHBA, EIF5A, H2BC5, NFKBIA,
TNFSF10, SERINC1, HSPH1, NAT1, OLFML3, ZMAT3, DHRS9, SGCE, TRAM1, PLEKHB2, EPYC, TDO2, LOXL2, SERPINH1, PRRG1, RTP4, ABHD3, JUP, CEMIP, SAMSN1, S100A14, HERC6, MAFB, XIC, CRK,
CA2, B3GNT2, CDH11, NID2, DDX60, CACYBP, RIGI, CCN2, GLUL, DDX3X, RAB1A, TBC1D9, PLXNB2, FCGR2A, UBE2B, CCT2, HK2, TGIF1, SP100, FDX1, GRAMD2B, PLLP, TNFRSF10B, NEU1, DDIT3,
TXN, MXRA7, PLXNC1, TOR4A, NFE2L2, ACAA1, ETS2, FYB1, SELENOT, DENND5A, CRIP1, GATA6, GLRX, ENOPH1, TAF9, TMEM140, CYP27B1, CLDN7, SDC2, RABGGTB, PTP4A1, ATP6V1A, UBE2L6, BID, TMEM126B

Decreased expression (249):
GAPDH, RPS4Y1, LTF, KDM5D, NFATC3, ZDHHC6, HBB, OLFM4, USP7, DES, TATDN2, GRIA2, NES, MGP, MAGED1, CPA3, GPM6B, EIF1AY, FABP7, ALDH1A2, XYLT1, PLCB1, NTS, SFRP1, HPGD,
CXCL5, ANO10, AQP1, SCGB1A1, TPSAB1, PRUNE2, TSPYL5, JCHAIN, DLK1, QPCT, ACTC1, MMP7, P4HB, RAPSN, CHRDL1, PRKCB, PRDX2, MYH11, MRTFB, HBD, NUCKS1, JADE1, C7, IGFBP2, GANAB,
CHEK2, TYRP1, ACKR1, AHSP, ACP3, MAOB, CD40, DCLK1, MOXD1, ACTA1, INPP5A, CREB3L2, NUCB1, CHGB, SMTN, CADPS2, CYP1B1, PACSIN3, DACH1, FOXM1, LMOD1, SFTPC, TGM2, SLC4A1, ATP5MC2,
MICALL1, PLN, RXRA, TSPAN7, SLC37A4, PRAME, KANK2, KLK2, CDK19, LGR5, MSMB, PKP1, COL4A3, COCH, SYNM, LEPR, LMO3, NFIB, SLC6A8, SFTPA2, SFTPB, DEFA6, PRG2, EFNB2, ITGA8,
PIK3R1, KIF15, NEK2, FHL1, CIT, PTGDS, GPM6A, CRYM, EIF3L, CCDC47, ALAS2, TNS1, EIF2AK2, H1-0, ARL4A, RAD23B, ELF5, CHI3L2, CTSG, TBL1X, PTPRZ1, SLC47A1, OLFM1, TMX4, NOP53,
TBX3, GARS1, CROCCP2, AMMECR1, ATP2B4, PRPF19, SH3BGRL, TLE4, LANCL1, SLC26A2, SLC7A1, FADS1, DSC1, ATP1A2, RPS6KC1, G6PD, PUF60, ADCY2, NPY, NFASC, NCAM1, IGF1, SETBP1, ADAT1, COL4A6,
ECHDC2, WWOX, MYBPC1, GLB1L2, IMPA2, LGALS1, DEFA5, GSTT1, DNM1, HMG20B, HELLS, RUBCNL, SUV39H1, SOBP, UBE4B, TECR, ZNF443, SMARCD2, CKAP4, TAL1, GABRP, PBX1, FGR, CPB1, KCNMB1,
ARID4A, TIMM9, CDC20, SEPTIN9, SRC, NAV2, CCNF, KLK3, MIOS, HYOU1, LPGAT1, PLIN2, FXYD1, TRMT2B, LTA4H, IDH2, MACF1, GABBR1, SETD5, DDOST, LBR, REV3L, PRKCA, HGSNAT, UBR4,
KRT1, EIF4B, SERPINE2, NME4, BCAS3, DMPK, LARGE1, SLC6A15, ANP32B, CEP15, FRZB, MYBL1, AKAP7, SRPX, SMARCA4, PXMP4, JARID2, NUSAP1, FRY, RETREG3, TRMT5, TMEM158, DHRS11, ANGEL2, DNMBP,
SLC3A1, WIF1, ARID1A, THYN1, GYG1, GYPC, CREBBP, COL1A2, APLP2, DEFA4, ACACA, TTN, ITGA7, PLA1A, ARG1, CSRP3, PLPP3, SIRT3, PPP3CB, CDK13, ADGRL2, PDZRN3, RERE, HMGN2
